# atractyloside-4717

Organism: Homo sapiens
Source: Harmonizome dataset CMAP Signatures of Differentially Expressed Genes for Small Molecules
Set type: small molecule perturbation
Association: gene-small molecule associations by differential expression of gene following small molecule perturbation
Measurement: gene expression by microarray

Increased expression (98):
ANGEL2, IGFBP6, CDC25C, EFNB3, TMPRSS4, TBX3, TNFRSF8, STRN3, SYCE1L, GRM7, RPS4Y1, HCN2, WDR55, VAMP4, NFRKB, HOXB2, TFF2, SCN10A, KCNA5, SLC7A8, KDM6A, SPOCK2, LAIR2, CCKBR, ID4,
RAB3B, SYT5, CCDC121, GCNT2, LGALS2, A2M, CASP1, THSD4, TBC1D2B, ABHD6, LEFTY2, SLC34A2, SSX3, CREM, KLF2, VEZT, PYY, DZIP1, PPP5C, IRAG2, VPS9D1, POFUT1, LMO4, ITGAX, ARHGEF28,
ZFHX2, SLC48A1, P2RX1, OLFML2A, SEZ6L, ZNF480, CDC14A, SH3BP2, OSBP2, PPARG, ARNT, FOXP3, TMPRSS15, GPR85, FGF12, PLD2, CPQ, RHBG, OMD, SECTM1, SYBU, SCAPER, RAG2, SLC35C1, GBP2,
ADGRG2, COL14A1, ARHGEF11, APOM, CCDC186, DCX, HLF, PCDHB8, PLEKHS1, SCG2, PTGDS, PCDHA6, EPHB2, ARTN, GAD1, MPZ, TMEFF1, CALML3, LGR5, ACVR1B, TIMP3, IBA57, GDAP1

Decreased expression (99):
- ABCA12 (ATP binding cassette subfamily A member 12)
- ACBD4 (acyl-CoA binding domain containing 4)
- ACSL4 (acyl-CoA synthetase long chain family member 4)
- ACTL8 (actin like 8)
- ALPK1 (alpha kinase 1)
- ATAD5 (ATPase family AAA domain containing 5)
- B9D2 (B9 domain containing 2)
- BFSP1 (beaded filament structural protein 1)
- CAMK1 (calcium/calmodulin dependent protein kinase I)
- CBX7 (chromobox 7)
- CBX8 (chromobox 8)
- CD3D (CD3 delta subunit of T-cell receptor complex)
- CDHR2 (cadherin related family member 2)
- CEL (carboxyl ester lipase)
- CRY2 (cryptochrome circadian regulator 2)
- CYP26A1 (cytochrome P450 family 26 subfamily A member 1)
- CYP4F11 (cytochrome P450 family 4 subfamily F member 11)
- DDX43 (DEAD-box helicase 43)
- DEF6 (DEF6 guanine nucleotide exchange factor)
- DSCAM (DS cell adhesion molecule)
- EHMT1 (euchromatic histone lysine methyltransferase 1)
- ELOA2 (elongin A2)
- ERCC2 (ERCC excision repair 2, TFIIH core complex helicase subunit)
- ERCC4 (ERCC excision repair 4, endonuclease catalytic subunit)
- ETAA1 (ETAA1 activator of ATR kinase)
- ETNK2 (ethanolamine kinase 2)
- FAM184A (family with sequence similarity 184 member A)
- FBXW4P1 (F-box and WD repeat domain containing 4 pseudogene 1)
- FLJ21369
- FLJ22184
- FSTL3 (follistatin like 3)
- GINS4 (GINS complex subunit 4)
- GMPR (guanosine monophosphate reductase)
- GRAMD1C (GRAM domain containing 1C)
- GTF2A1 (general transcription factor IIA subunit 1)
- GUSBP3 (GUSB pseudogene 3)
- H1-3 (H1.3 linker histone, cluster member)
- H2AC15 (H2A clustered histone 15)
- H2BC15 (H2B clustered histone 15)
- H2BC17 (H2B clustered histone 17)
- HDAC11 (histone deacetylase 11)
- HMOX1 (heme oxygenase 1)
- HNRNPA3P1 (heterogeneous nuclear ribonucleoprotein A3 pseudogene 1)
- IFIT1 (interferon induced protein with tetratricopeptide repeats 1)
- ITPKB (inositol-trisphosphate 3-kinase B)
- KIF13A (kinesin family member 13A)
- KPNA5 (karyopherin subunit alpha 5)
- LHX6 (LIM homeobox 6)
- LIN7A (lin-7 cell polarity scaffold A)
- LINC03124 (long independently transcribed non-coding RNA 3124)
- LOC202181
- MBL1P (mannose binding lectin 1, pseudogene)
- MED18 (mediator complex subunit 18)
- MRNIP (MRN complex interacting protein)
- MYO1F (myosin IF)
- NECTIN3 (nectin cell adhesion molecule 3)
- NEUROD4 (neuronal differentiation 4)
- NIPAL2 (NIPA like domain containing 2)
- NOCT (nocturnin)
- NOS1AP (nitric oxide synthase 1 adaptor protein)
- NPIPB3 (nuclear pore complex interacting protein family member B3)
- NPR3 (natriuretic peptide receptor 3)
- PAIP2B (poly(A) binding protein interacting protein 2B)
- PCDHA9 (protocadherin alpha 9)
- PDE6B (phosphodiesterase 6B)
- PDE6C (phosphodiesterase 6C)
- PIGN (phosphatidylinositol glycan anchor biosynthesis class N)
- PIM2 (Pim-2 proto-oncogene, serine/threonine kinase)
- PKD1L1-AS1 (PKD1L1 antisense RNA 1)
- PLEKHA6 (pleckstrin homology domain containing A6)
- PRB3 (proline rich protein BstNI subfamily 3)
- PSKH1 (protein serine kinase H1)
- PTPRCAP (protein tyrosine phosphatase receptor type C associated protein)
- RAB3D (RAB3D, member RAS oncogene family)
- RAB3IL1 (RAB3A interacting protein like 1)
- RELB (RELB proto-oncogene, NF-kB subunit)
- RNF126P1 (ring finger protein 126 pseudogene 1)
- RNPEPL1 (arginyl aminopeptidase like 1)
- S100A9 (S100 calcium binding protein A9)
- SEMA4A (semaphorin 4A)
- SKIC2 (SKI2 subunit of superkiller complex)
- SLC12A9 (solute carrier family 12 member 9)
- SLC6A20 (solute carrier family 6 member 20)
- SNAPC2 (small nuclear RNA activating complex polypeptide 2)
- SNTA1 (syntrophin alpha 1)
- SPSB1 (splA/ryanodine receptor domain and SOCS box containing 1)
- SPTLC3 (serine palmitoyltransferase long chain base subunit 3)
- SUZ12P1 (SUZ12 pseudogene 1)
- SYNC (syncoilin, intermediate filament protein)
- TEP1 (telomerase associated protein 1)
- TMEM158 (transmembrane protein 158)
- TMEM212 (transmembrane protein 212)
- TNFSF9 (TNF superfamily member 9)
- TRPV6 (transient receptor potential cation channel subfamily V member 6)
- VASH2 (vasohibin 2)
- WDR76 (WD repeat domain 76)
- ZNF205 (zinc finger protein 205)
- ZNF652 (zinc finger protein 652)
- ZNF747 (zinc finger protein 747)
